# NS-398-6892

Organism: Homo sapiens
Source: Harmonizome dataset CMAP Signatures of Differentially Expressed Genes for Small Molecules
Set type: small molecule perturbation
Association: gene-small molecule associations by differential expression of gene following small molecule perturbation
Measurement: gene expression by microarray

Increased expression (98):
SEC23A USP7 NUDCD3 CDC5L KDM7A GSK3A STC1 YY2 STAT1 CREB5 UGT8 SLC25A21 PLA2G6 PTPN18 AGMAT ITPR1 MGC12488 TCTN2 CEACAM1 PFKFB2 GALT AASS ITPR2 ATAT1 IFI6
RPRM ZNF75D IL11 NSD3 GGA2 SNORA21 NUDT6 SLC16A5 IKZF1 KYNU ZNF280B CLCN7 AKAP7 GK RMND5A BTBD8 SCD RNFT1 CACNA2D2 CXCL5 HAP1 PDE4D SH2B1 HEG1 PER3
PTPN2 ATXN7L1 MUC5B CALHM2 BMP7 OPRL1 CDKL1 HSD17B6 RPAIN MX1 MTM1 LOC730101 CSF1 CRYBA2 KRT17 TCF3 DVL3 HLA-DMA NF1 SGK2 MSI1 ZNF518A AHI1 SGSM2 ICA1
WAS TNFAIP3 RNF126P1 KIAA0040 CD4 VASH1 POMT2 MN1 PICK1 DST ARMC6 STARD5 CEP85 PRELID3A LPAR2 ETNK1 MFAP3L TRIO TMEM212 PIDD1 TRAPPC13 LSM4 MAP2K7

Decreased expression (99):
ARHGEF38, YPEL1, DLK2, CPNE7, PIP, MBD5, AMH, ZNF671, MMRN2, AIM2, APOH, LOC202181, USP21, STARD3, WDR25, HDAC11, NABP1, UNC119, MMP13, RNF125, EXOC6B, CCDC71, COLGALT2, CHRNB2, ZNF253,
ALOX5AP, PLAG1, OTUB2, ADAM29, CCR9, UTF1, UPK3B, MMP9, NACAD, C11orf68, ARSA, PIN1P1, TICAM1, ZNF76, AURKC, PGLYRP4, ST6GALNAC4, EYA4, HMOX1, BOLA1, MOXD1, AHSP, ZFP30, F3, BATF3,
FBXO22, GALK1, ADGRE2, PARP6, ZNF702P, TXNL4B, FKRP, MTNAP1, RHCG, H3C2, ZNF574, FRS2, EGFL7, F13A1, VPS50, AP1S1, CEL, PHEX, PDE12, ZNF408, B3GALT4, MTERF4, APBB3, PARP3, C3,
GGTLC1, ZNF446, TM6SF1, NSUN6, ZNF862, PRAMEF11, WT1-AS, KIFC1, THBS3, PSKH1, SAMD9, NPIPB15, DTX2, LHPP, ALDH2, TRPM2, ZNF74, MRM1, ZNF41, PODXL2, MYL9, APH1A, KCNK5, SULT2B1
